Gene list: NR2F2 knockdown 96h HCC515
Species: Homo sapiens
Database: Enrichr library L1000 Kinase and GPCR Perturbations
Set type: genes differentially expressed after knockdown, knockout, mutation or overexpression of the named gene
Resource: https://clue.io/

Up-regulated or higher (300):
PTGS2, CDK9, HPCAL4, MAPKAP1, PLEKHO2, FBP2, SGCA, HLA-DRB4, ADRB2, DKFZP434A062, GADD45GIP1, LOC79999, KIF1C, KLF17P1, H4C7, XCR1, CD68, MYO7B, HOXB1, ACTR1B, INSRR, CUL3, AQR, PHLDB1, KCNE2,
ARMC7, CBLB, SLC18A2, HARS2, MAPK11, KANSL1L, SEMA6C, PALB2, CYP20A1, ZNF205-AS1, ANKEF1, RRS1, PARD6A, NCOR1, ZFP2, LFNG, CEP68, DHX34, PDCD2, RNF138, SACK1E, ITPR2, ZPR1P1, EEF2KMT, TIMM8A,
SERPINB10, IL23A, H2BC11, TOR1B, RPL3L, ANKRD53, PRDM9, RAX, PPP2CB, ABTB2, BPNT2, MSX2, HSF4, RBKS, LTC4S, MAPK8IP2, ARMCX4, ST8SIA2, CRYBA1, ADAP1, TEDC2, KRTAP4-7, MAFB, CLEC4E, VPS13C,
SLC49A3, GFOD2, SLC2A4, ZNF839, RGS12, SOX1, GABARAPL3, RPS2P45, NTSR2, ROCK1, CDX4, ALOX5, HYDIN, DHODH, DOLK, ZFP30, LMTK1, ZNF79, ALX3, BTRC, LOC100130741, CD28, TBL1Y, SERGEF, VWA7,
CABP2, BAIAP2, DUSP26, FOXC2, STX7, RASAL2, ARK2N, STK38, TSSC4, OSGEP, SNX16, ZNF225, UBXN1, PDX1, IQCK, FKBPL, SBSPON, TBX1, ZXDB, FBXW10B, HOXB8, CYREN, AZGP1P1, MFSD1, WTAP,
EMC9, CTCF, REEP2, H4C6, FUT7, CALCRL, CACNA1S, PHF3, PRKRA, SETD4, IL10, TMPRSS11E, PDCL, PCDHGA11, MILR1, PADI4, TIAL1, ZBTB6, LOC100506571, GJA9, UBE2B, TNXB, GPER1, B3GALT5, NOS2,
RGS19, ADCK2, TRDMT1, CCDC22, CMKLR1, ADARB2, SNX15, EPM2A, FLJ42627, IFT38, ARSD, NOP16, A4GNT, TLE6, B4GALT7, RUFY3, DNAJB1, BORCS6, OMP, FSCN2, RING1, ATOSB, NPFF, ICA1, GPR68,
CRYBG2, MAL, NOS3, MAN2C1, MS4A2, KNOP1, CDKN2AIP, C5AR2, RMND5B, KAT6B, TTC9, GCC1, PLA2G3, FOXB1, TBPL1, SOCS3, UFSP2, GRID2, ZNF142, ZNF35, DNASE1L1, SLC18A1, LY6G6E, TMEM43, CLTB,
PLSCR3, CHMP6, BRD7, API5, TECTA, DLGAP2, BMP3, KPNA6, UCP1, PVT1, TRBV10-2, CYBB, H2AZ2, FCAR, GOLGA1, NEUROD4, PRLR, NCR2, PSMD2, KIF24, LRRC75B, PBRM1, GNG3, NUDT18, ACSM5,
LIG3, NR6A1, UCP3, LOC100507164, THADA, DDRGK1, HLA-DRB6, MC3R, MATR3, APC2, FBXL5, NFATC4, HMGXB3, KCNK10, ZNF234, F13A1, ELP6, GALR3, NIN, TAF1, MAP1LC3B, HEPH, GSTCD, OVOL2, ABL2,
LDLR, SAP30, LIN7B, OR1F2P, RGR, POLG, ARHGEF12, NUBP1, TRADD, AP1G1, IL21, LILRA2, LYZL6, AP4M1, LILRA1, NPC1, GADD45A, TULP1, LRRC42, CCL13, LOC729164, USP4, CEP162, ADGRE1, GIPR,
CRYGB, TSR3, NOVA2, FGF3, CCL24, HAND2, EPS8L1, SNIP1, MYCL, COA1, H3C8, FRMD4B, PRDM10, CNOT8, FOXI1, IL33R, NME8, KRTAP2-4, BTK, CEMP1, NXPH3, ACTN3, CALCR, GNAT1, SLC6A2

Down-regulated or lower (300):
AAAS, ABCC9, ABCG4, ACRV1, ACSBG2, ACTG1, ACTL7B, ACVR1B, ADAM20, ADAM5, ADCY1, AKAP3, AMELY, ANGEL1, ANGEL2, ANKMY1, ANKS1B, ANXA2, ARMC8, ASMT, ATP1A3, ATP2B3, BCL2L11, BMP8A, BMP8B,
BTF3, BTG4, BTN1A1, BTN2A3P, BTNL2, CABP5, CACNA2D1, CCDC33, CCDC82, CCZ1, CDK13, CDKL1, CDKL2, CEP250, CERNA1, CETN1, CHERP, CHRNA10, CHRNB3, CHRNE, CLCN2, CLDN9, CLSTN3, CNR2, CNTN5,
COPS7A, CORO7, CRISP1, CRYBA4, CST8, CT62, CYLC1, DBT, DCAF1, DCAF4, DEFB126, DENND5B, DIS3, DLX4, DNAH2, DOCK5, EDDM3A, EDRF1, EEF1A1, EFCAB6, EFR3B, ELOVL6, ELSPBP1, EPPIN, ERBB2,
ERC2-IT1, ETV3, EWSR1, EYA3, FASN, FER1L4, FEV, FNDC11, FZD9, GABRA3, GAPDHS, GAS8-AS1, GGA3, GJD2, GMEB1, GML, GNAO1, GNAS, GNPTAB, GON4L, GPATCH4, GPR32, GPR52, GRK4, GRM1,
GTPBP1, GUCY1B2, GUSBP11, HAUS5, HCFC1, HDDC2, HECW1, HERC2P3, HIF3A, HMGB1, HOXA2, HOXD9, HSPBP1, HTR1A, HTT, IFNA6, IKZF3, IL5RA, INHA, INPP1, INPP5B, IRS4, ITSN2, IVD, JHY,
KCNA4, KCNAB3, KCNC3, KCND1, KCNJ9, KCNQ3, KDM4D, KHSRP, KIR2DS2, KIR3DL3, KMT2D, KRT38, KRT83, LDHAL6B, LIM2, LIMK1, LINC01565, LMAN1L, LOC100130331, LOC100131298, LOC100131510, LOC100294145, LOC441601, LRRC37BP1, MAGEB4,
MAP3K9, MCF2, MCPH1, MED14, METTL16, MFAP3L, MIR600HG, MKRN3, MKS1, MLL4, MPL, MRPS18C, MTMR12, MTSS2, MYCNOS, N4BP2L2-IT2, NAA11, NACA2, NDUFA9, NMT1, NOC4L, NPY6RP, NRF1, NSD2, NUP88,
OCM2, OPA1, OPRM1, OR2H1, OR2J2, OR7E24, OTUD4, OTUD7B, P2RY1, PATZ1, PCDHA5, PCDHB1, PCDHB13, PDK2, PDZD7, PGK2, PHF24, PHF7, PIK3R4, PKDREJ, PLEKHH3, PMS2P4, PODXL2, POLG2, PPIA,
PRM1, PRM2, PRPS1L1, PRUNE1, PSG1, PYGO1, RAB40AL, RAD51B, RAP1GAP, RARS2, RBMXL2, RCAN3, RFPL3S, RGS6, RGSL1, RNF17, RNF185, RNF32, RNF39, RPL19, RPL21, RPL23A, RPL30, RPL32, RPL41,
RPL6, RPL7, RPLP1, RPS13, RPS15, RPS16, RPS27, RPS3A, RPS6, RRH, RSPH6A, RUNX2, SCAND2P, SEMA4F, SEMA4G, SENP5, SIKE1, SLC1A6, SLC35F2, SLC68A1, SLC6A16, SLCO5A1, SMARCD1, SMCP, SMYD5,
SPDEF, SPINT3, SPRED2, SRC, SRPK2, SSTR1, STRADA, SUCLG1, SUPT20H, SUV39H2, SYNGR4, TAAR3P, TAF4, TAF7L, TAS2R13, TBC1D29P, TCF25, TES, TFDP3, TMEM109, TMEM97, TMOD2, TNKS, TNP1, TOP3B,
TOPBP1, TP63, TPT1, TRPC3, TSBP1, TTC23, TTTY2, TUBA8, U2AF2, UBQLN3, UBXN7, ULBP1, URB1, USP33, VWA8, WDR59, WFDC8, ZBTB40, ZNF154, ZNF280B, ZNF286A, ZNF335, ZNF391, ZNF471, ZNF749
